HARS2
Homo sapiens, CM4AI KOLF21J CRISPRi Gene Perturbation Atlas, Harmonizome

Up-regulated genes (452):
ABCD1, ABLIM2, ACOX2, ACSL6, ADAMTSL3, ADGRE5, ADGRF3, ADH4, AGFG2, AGT, AHRR, AKR1A1, AKR1E2, AMPD2, ANGPT2, ANXA9, AOC2, APBA1, APLN, APOLD1, ARHGAP6, ARHGEF25, ARRDC4, ASB16, ASB18,
ATP2A3, AUH, B3GNT4, B3GNT6, B3GNT9, BCL3, BCL6B, BLOC1S1, BLOC1S4, BMI1, BPGM, BTN3A2, BTN3A3, C10orf67, C1orf105, C1orf202, C1QL2, C2CD2, C2CD4C, C3orf49, C3orf80, C6orf52, CA2, CA4, CA9,
CADM3, CALB2, CASKIN1, CASP10, CASP2, CATSPER4, CCDC159, CCDC200, CCDC60, CCDC63, CCDC7, CCDC73, CCDC88B, CCR10, CDH1, CDK20, CDX4, CDYL2, CEACAM1, CEMP1, CFAP300, CFAP91, CFAP97D2, CHD9NB, CIMAP3,
CLDN19, CLDN34, CLIC2, CLPSL2, CLSTN2, CMSS1, CMTM1, CMTR1, CMYA5, CNRIP1, COL11A2, COL24A1, COL6A3, COL6A6, COQ6, CPSF7, CRYL1, CTBP2, CTNNA3, CUL9, CYGB, CYRIA, CYSRT1, DCAF12L2, DCLRE1A,
DENND6B, DEPDC5, DESI2, DEUP1, DLL1, DLL3, DNAL4, DOC2B, DPY19L4, DRP2, DYNAP, DYNC1H1, EDA2R, EEIG1, EFCAB8, EFNB3, EID3, ELFN1, ELMO1, EMX1, ENKD1, ENOSF1, EPHB4, EPN2, ERICH6,
ERN2, EXOC6B, EXOSC6, F3, FAAH, FAM181B, FANCD2OS, FBLL1, FBXO32, FBXO6, FGL2, FGR, FHOD3, FLT3, FLT4, FNDC11, FOXO3B, FRMD1, FST, GAREM1, GBA1, GCSAM, GDF5, GDPD4, GET4,
GFI1B, GFM1, GFRA1, GJC3, GLIPR1L1, GLYCTK, GP1BA, GPR139, GPRC6A, GPSM1, GUCA1B, GUCY2C, GYS2, H2BC7, H3C14, H4C6, HAAO, HAP1, HECTD3, HECW2, HELZ2, HERC2, HHIPL1, HIGD1C, HLA-DQB1,
HLCS, HMBS, HNMT, HTR1A, ICAM4, ID4, IL11RA, IL18BP, IPCEF1, ISL1, ITGB4, ITGB8, KBTBD8, KCNE5, KCNJ14, KCNJ2, KCNQ4, KDM2B, KIAA0825, KIF12, KLF5, KLF7, KLF9, KLHDC1, KLHL11,
KRABD5, LARP4B, LAT, LCA5L, LCAT, LEF1, LETM2, LGR6, LIPI, LPIN3, LRATD1, LRRC19, LRRC40, LRRC51, LRRC8B, LRRN3, LYG1, LYSMD2, LYST, LZTR1, MAN1A2, MAP1LC3A, MAP7D2, MAPK8IP3, MAPKBP1,
MBD4, MCRIP2, MED8, MEI4, MIEF2, MMP26, MOCS1, MOK, MPZ, MSANTD2, MSH4, MST1R, MXD3, MYBL1, MYH9, MYLK4, NAA25, NAGS, NBPF26, NCMAP, NFIL3, NFX1, NGF, NICN1, NOL9,
NPIPB15, NPPA, NPSR1, NQO2, NRXN1, NUDT13, NUDT17, NUDT19, NXPH2, NYAP1, OBSCN, OLFML2A, ONECUT2, OR52A1, ORC5, OSMR, OTUB2, OVCH2, OXTR, PAH, PALM, PAPSS1, PAX3, PBX4, PCDH9,
PCDHB15, PCDHGA8, PCDHGB1, PCDHGB7, PCGF1, PCP4L1, PDE4A, PDIK1L, PERP, PF4, PFKFB1, PGAM2, PGD, PI15, PKP3, PLA2G5, PLAAT4, PLCD3, PLK5, PLOD1, PMFBP1, PNPLA5, PNPO, PPEF1, PPFIA1,
PPP1R10, PPP1R16A, PRR19, PRR22, PRRT1, PRSS21, PRSS22, PSD4, PSMB10, PSMD10, PSTPIP2, PTGDR, PTGES3L, PTPN20, PTPN6, PTPRN, RABGAP1, RASA4B, RASSF5, RBM12B, RBP4, RCN3, RCSD1, RDM1, RGS14,
RHOXF2, RIN1, RIPPLY2, RNASE4, RNFT2, RPGRIP1, RPP14, RPS6KL1, RS1, RTL10, RTP1, RYR1, SCAND1, SCIN, SCRG1, SCX, SEMA4D, SEMA7A, SEPTIN4, SERPINE1, SHISA3, SHOX2, SHROOM1, SIRT4, SLA,
SLC24A1, SLC24A4, SLC25A18, SLC26A9, SLC2A13, SLC4A3, SLC5A5, SLC60A1, SLC6A1, SLC6A12, SNRK, SORBS1, SPDYA, SPDYE17, SPDYE18, SPDYE21, STAB1, STAG2, STAG3, STAT5A, STRIT1, SUN1, SYT4, TBC1D2, TBX19,
TCTA, TDP1, TENT5A, TENT5C, TEPSIN, TEX14, TEX22, TGFB2, THOC5, TIFA, TINAGL1, TMEM102, TMEM121, TMEM245, TMEM255B, TMEM59L, TMPRSS5, TMSB15C, TNFRSF1B, TNRC18, TP73, TRAF2, TRAPPC2, TRIL, TRIM55,
TRIM58, TRIM69, TRIM72, TRMT61B, TRPC6, TTC22, TTLL9, TXLNB, UBAP1L, UBE2L6, UBP1, UBXN11, UCMA, UCP3, UNC93B1, VGF, VMAC, VSIG1, VSTM4, VTI1A, WDR83, WNT2B, WWC2, XDH, XPO1,
XRCC4, ZC2HC1B, ZDHHC3, ZFAND2A, ZFP3, ZIK1, ZIM3, ZKSCAN2, ZMAT5, ZMYND11, ZNF160, ZNF214, ZNF280C, ZNF440, ZNF469, ZNF470, ZNF547, ZNF548, ZNF554, ZNF610, ZNF688, ZNF692, ZNF747, ZNF75D, ZNF792,
ZNF853, ZNF860
